Up-regulated Proteins In The Cortex Of R6/2 Vs WT PXD008099
Homo sapiens, Enrichr library HDSigDB Human 2021

Set type: gene signatures collected for Huntington's disease research
Resource: https://www.hdinhd.org/

Genes (65):
ABHD14B, ACADM, ACADVL, ADPRH, ADPRM, AKAP12, ANKFY1, ARMCX5-GPRASP2, ASL, BCAS1, CDKN1B, CRK, DCTN6, DIS3L, DKC1, DUS3L, FBXO6, FHL1, GAA, GLO1, GPRASP1, GPRASP2, HP1BP3, IRGM, KIF21A,
L1CAM, LGALS3BP, LMNB1, LMNB2, LRRC4, LRRC8D, LUC7L2, MBLAC2, MRI1, MYO9A, NISCH, NUMA1, NUP93, PCBD1, PCSK1N, PFAS, POLR2A, PTBP1, PTS, SAE1, SCRN2, SDHD, SEC23B, SELENOO, SERPINB9,
SLC25A21, SLC25A24, SMARCC1, SMC1A, SNX14, SNX2, SPR, STAT1, TAF15, TBC1D24, TMEM43, TRIM28, UMPS, UPF2, VIM
